Organism: Homo sapiens
Source: Enrichr library LINCS L1000 Chem Pert
Set type: genes differentially expressed after treatment with a drug or compound
Resource: https://clue.io/

Up-regulated or higher (16):
- CLN3 (CLN3 lysosomal/endosomal transmembrane protein, battenin)
- CYLC1 (cylicin 1)
- PTK2B (protein tyrosine kinase 2 beta)
- APOE (apolipoprotein E)
- ADAMTS2 (ADAM metallopeptidase with thrombospondin type 1 motif 2)
- DTL (denticleless E3 ubiquitin protein ligase adapter)
- AMZ2 (archaelysin family metallopeptidase 2)
- CD81 (CD81 molecule)
- ERAP1 (endoplasmic reticulum aminopeptidase 1)
- RASGRF1 (Ras protein specific guanine nucleotide releasing factor 1)
- BLOC1S1 (biogenesis of lysosomal organelles complex 1 subunit 1)
- AMT (aminomethyltransferase)
- IGHM (immunoglobulin heavy constant mu)
- B3GALT1 (beta-1,3-galactosyltransferase 1)
- ALDOB (aldolase, fructose-bisphosphate B)
- HEMK1 (HemK methyltransferase 1, mitochondrial release factors N(5)-glutamine)

Down-regulated or lower (12):
- COPS7B (COP9 signalosome subunit 7B)
- DIMT1 (DIM1 rRNA methyltransferase and ribosome maturation factor)
- ATP1B1 (ATPase Na+/K+ transporting subunit beta 1)
- COPS8 (COP9 signalosome subunit 8)
- BEX4 (brain expressed X-linked 4)
- TBC1D1 (TBC1 domain family member 1)
- AFF1 (ALF transcription elongation factor 1)
- ZNF395 (zinc finger protein 395)
- CTTN (cortactin)
- TDRD3 (tudor domain containing 3)
- HUS1 (HUS1 checkpoint clamp component)
- HUNK (hormonally up-regulated Neu-associated kinase)

Gene list: CPC019 HT29 6H-BRD-A81282034-10.0
